CAPS
Homo sapiens, Harmonizome dataset CM4AI KOLF21J CRISPRi Gene Perturbation Atlas

Set type: gene perturbation
Association: gene-gene perturbation associations by differential expression of gene A following perturbation of gene B
Measurement: gene expression by RNA-seq

Increased expression (277):
ENPP6 CNTNAP4 DDN NOD2 TRPC6 FCGBP TMEM100 KCNJ8 PAX7 C6orf58 LILRB5 SSTR4 TNFSF18 HORMAD1 GPR155 DGAT2L6 CD274 TREM1 ZNF491 SCG2 SLC26A4 SCN2A RAI2 PRR23C TXNDC2
PRELP ADAMTS15 NDST4 FLI1 TGFB3 MRC1 RAC2 MPP4 NMUR2 CFAP53 DNAH2 FGF7 PCDHGA12 DHRS2 CCR10 WFDC13 NFE2 SLC39A12 CAPS ATOH7 TRPV2 PTGER3 C2orf80 F2 TCP11
SHD ADAT3 S100A2 LGR5 PTK6 OR10A4 ATOH8 MNX1 SPATA31G1 SMIM40 H1-10 SELE CES4A TMOD1 TMOD4 HAO2 MCHR1 ROPN1B CLDN14 HEY1 OR6F1 SMIM38 CFAP77 BNIP5 SAXO5
TBC1D3I RPS21-DT NOTCH2NLB NHERF4 GLYATL1B CFAP299 TENT5D ERFE PCARE FLACC1 ETFBKMT IFIT1B ASB9 MYH13 TLR5 CATSPER3 OR8D4 C5orf52 ACTL10 RS1 DDX43 SLC22A11 AKAP3 RNF17 LDHD
MIA MIP GLP2R OR52E4 IMPG2 F5 MLANA CNTN5 PABPC1L2A PGA5 CLDN23 CCR4 FAM186B LECT2 C1QTNF9 UPK3A VPREB3 POTEF TTC16 EPGN GBA3 ZGPAT SLC31A2 ZNF366 COL6A5
PCDHGB1 ZMYND10 SIRPD BATF2 AOC3 B4GALNT1 TPPP2 C8G PLGLB2 ACKR3 PRAM1 FSHR P2RX3 ITGBL1 POF1B EFCAB8 FAM177B UBQLNL SERPINB11 TPSB2 BTNL3 GET4 HUS1B ENTPD2 CST7
DNAJB13 HRCT1 VWA7 MUC13 WFDC1 APLNR LMOD2 OPRK1 CALHM1 APOL3 GAS2L2 LY6G5C TRAF3IP3 ZPBP MEIOB SLC34A2 ITGAD OR51I2 LMX1A XCR1 FBXO15 ZNF835 GPRC5A C1orf185 SMPD3
BIN2 RAD9B RGS8 CYP2D6 FGF17 PAG1 CYP3A43 ACAN NMBR MEIS2 IL33 ADCY4 SLC51B VWC2L MYOZ2 TMEM86B CCDC85A DDX60 PADI3 SLX9 NECAB2 EFEMP2 SMIM3 FAM13C SLC44A5
ZC3H8 MRPL23 MAN2A2 ZNF2 CEP57L1 TSPAN8 GOLGA6L7 SLC6A15 FAM216A NR3C1 MSH4 FRAT2 ZCCHC7 AKR1A1 MAFA CC2D2B RELL2 SLC35E3 RACGAP1 ITFG1 WDR54 GABARAP TACC2 TBC1D24 FAM177A1
NUP85 SPATA6 NCOA1 LPCAT3 MRPS9 CRYAB TRIM37 ARC WNT5A NEFH F10 H2BC17 LRRIQ1 KCNE3 PCDHB9 OPN1SW CDV3 AIF1L RIC8B USP34 NRCAM TXNL4B RNMT S100A13 MPI
CSMD2 CHPF PPP1R1B FN3KRP ZNF461 SLC30A1 XIAP SCNN1A MED12 RAB17 CAMK4 ZFP69B NSUN3 GAB1 HNRNPAB SRSF12 CCDC160 TRNP1 RELCH IER3IP1 BEX1 ZFHX4 RAB27A RPL17 TTC13
TSC1 UBE2J1

Decreased expression (127):
FBXL22, ASIP, NEURL1, SMOC1, ADAM28, NBPF15, FTSJ1, TMEM221, BLOC1S3, CCER2, TAS2R19, RDH16, ZSCAN22, NR1I3, YPEL4, CASR, CHP2, EIF3CL, ALLC, NPIPA5, CCDC38, OR6A2, NPIPB7, NKX3-1, AKAP6,
ABHD10, BNIPL, ADTRP, ARHGAP30, SLC16A6, HSD3B7, KCNRG, CA9, PTGER2, PRODH, RGPD1, ARGFX, SPEF1, PLAAT4, ABCB1, SRRM5, CERS3, FAM222A, IRGM, LRRIQ3, WFDC8, ODAD4, ACP7, SLC17A6, GPAT3,
CITED1, CDH22, MAB21L1, DRC1, KIAA0319L, MGAT5B, FUT1, ALK, ZFP64, SERPING1, CMTM4, PHF7, CPNE3, C9orf153, ZNF506, NGFR, ZNF497, TNFRSF25, GCSH, SMIM1, AKR1E2, RAB11FIP5, ZNF223, VSTM2L, ARL4D,
SLC48A1, HCFC1, SLC6A6, RUBCN, ATG3, SKIC2, CILP2, OARD1, CCDC138, ACE, RANGAP1, LCORL, UTP11, MRPS35, RNF150, ZSCAN5A, SLC37A3, ARRDC1, PTEN, SNX16, DISP3, SLC25A6, PTH2R, SLC68A1, MCFD2,
PDGFRB, HLCS, EPPK1, HECA, MTG1, MPZL3, WFDC3, BORCS5, EIF2B1, SENP3, OSGEPL1, PPP1R16B, MPPE1, SYNJ2, WASHC2C, POU2AF3, IQCC, EVI2B, NR4A2, MMP19, CLEC2L, CUL9, NCAPD2, MAD2L1, LMO7,
ZBED8, FUNDC1
